# GSE210377 0 V 1 DOXORUBICIN MOUSE

Organism: Mus musculus
Source: Enrichr library RummaGEO DrugPerturbations 2025
Set type: genes differentially expressed after treatment with a drug or compound
Resource: https://rummageo.com/

Up-regulated or higher (1265):
A1cf, Aaas, Aars1, Abat, Abcb10, Abcc8, Ablim2, Acaa1a, Acad10, Acadvl, Ace, Acer2, Ackr2, Acsl3, Acvrl1, Ada, Adam11, Adam15, Adam23, Adamts19, Adap1, Adar, Adcy1, Adcy5, Adcy7,
Add2, Adgrb2, Adpgk, Adprs, Adss1, Aen, Agap1, Agfg1, Agpat4, Agtrap, Aif1l, Aim2, Aipl1, Ak1, Ak4, Akap1, Akap5, Akna, Akr1b1, Alas1, Aldh18a1, Aldh1a3, Aldh1l2, Als2cl, Ankfy1,
Ankk1, Ankmy1, Ankrd33b, Ankrd35, Ankrd42, Ankrd65, Aoc3, Apobec1, Apobr, Apod, Aprt, Aqp9, Arap1, Arel1, Arhgap12, Arhgap20, Arhgap22, Arhgap27, Arhgdib, Arhgef15, Arhgef16, Arhgef2, Arhgef26, Arhgef4, Arhgef6,
Arid5a, Arih2, Arl13b, Arl6, Armc7, Art3, Art4, Asap3, Asb2, Asns, Atf3, Atf4, Atf5, Atf7ip, Atg16l2, Atg2a, Atg4c, Atg9b, Atosa, Atp13a4, Atp2a1, Atp6ap2, Atp6v1h, Atrip, Aurka,
Avpi1, Axl, Azin2, B3gnt2, B4galt2, Bace2, Bag3, Baiap2, Baiap2l1, Banp, Batf3, Bbc3, Bcat1, Bcl6, Bcorl1, Begain, Bfsp2, Bhlhe41, Bid, Bin1, Bloc1s2, Brap, Brca1, Brd7, Brix1,
Brms1l, Bscl2, Bst2, Bsx, Btg1, Btg2, Btg3, Bub1b, C1qtnf5, Ca13, Ca5a, Cacna1b, Cacna1e, Cacna1h, Calcrl, Calhm2, Camsap1, Canx, Capg, Capn6, Card19, Carhsp1, Cars1, Casz1, Catip,
Cbfb, Cbr3, Ccdc117, Ccdc134, Ccdc163, Ccdc30, Ccdc62, Ccdc63, Ccdc85c, Ccdc88c, Ccl5, Ccna2, Ccnb1, Ccnb2, Ccne2, Ccnf, Ccno, Ccp110, Ccrl2, Cct5, Cct8, Cd274, Cd34, Cd68, Cd82,
Cd9, Cdc20, Cdc42bpg, Cdc45, Cdcp1, Cdhr4, Cdk18, Cdt1, Cdyl, Cebpg, Cenpa, Cenpe, Cenpm, Cep126, Cep170b, Cep85, Cercam, Cfap184, Cfap300, Cgn, Cgref1, Chac1, Chaf1b, Chchd10, Chd1,
Chit1, Chrd, Chrnb4, Churc1, Cip2a, Cish, Cited4, Clcn7, Cldnd1, Clec16a, Clic4, Cluh, Clxn, Cmip, Cmpk2, Cmtm3, Cmtm5, Cmtr1, Cnga3, Cnksr1, Cnnm2, Cntrl, Coa4, Coch, Cog2,
Col16a1, Col18a1, Col8a2, Colgalt2, Coro6, Coro7, Coxfa4l2, Cpn2, Cpne9, Cpxm1, Cpz, Crkl, Crlf1, Crocc, Cryzl1, Csmd2, Csnk2a2, Csrnp1, Ctc1, Ctdp1, Cth, Ctnnbip1, Ctsb, Ctsf, Ctsh,
Cux2, Cxcl16, Cyb561, Cyb5r2, Cyfip2, Cyp26b1, Cyria, Cyth4, Dact3, Dagla, Daxx, Dbn1, Dcdc2c, Dcst2, Ddc, Ddit3, Ddit4, Ddit4l, Ddr1, Ddx11, Ddx21, Ddx24, Dennd2c, Depdc1a, Depdc7,
Des, Dffb, Dgat2, Dgkd, Dgke, Dgki, Dgkq, Dhdh, Dhfr, Dhx37, Dhx58, Dmpk, Dmrt1, Dmtn, Dnaja3, Dnajb1, Dnajb9, Dntt, Dok7, Dop1b, Dpcd, Dpep2, Dpf3, Dpyd, Dpysl5,
Dram1, Drc12, Drd3, Dtx3l, Dusp13a, Dusp2, Dyrk1a, Ecel1, Ecm1, Eda2r, Edc4, Edem1, Eeig1, Efna1, Efnb1, Efnb2, Efnb3, Efr3b, Lbp, Eid2b, Eif1ad, Eif2ak2, Eif2ak3, Eif3b, Elapor1,
Elfn1, Elmod2, Elmod3, Eml4, Emp3, Enc1, Eno2, Entrep2, Nbl1, Epha4, Eprs1, Eps8, Eps8l3, Epo, Ercc5, Erln, Ern1, Ero1b, Esco2, Espl1, Espnl, Esyt1, Etnk2, Ets2, Exoc3l2,
Extl1, Fa2h, Fah, Fam131a, Fam131c, Fam178b, Fam180a, Fam186b, Fam234b, Fam241a, Fam3b, Fam43a, Fanca, Farsb, Fas, Fbln1, Fbln2, Fbrsl1, Fbxl4, Fbxo34, Fbxw4, Fcgbp, Fermt3, Fgd2, Fgd5,
Fgfbp3, Fkbp10, Flcn, Flywch2, Fmnl3, Fnip1, Foxj1, Fxyd2, Fxyd5, Fzd5, Fzd8, Gabrb3, Galnt6, Garnl3, Gars1, Gdap1, Gdf11, Gfpt2, Gfra2, Gfra3, Ghitm, Gigyf2, Gins2, Gipr, Git2,
Gja1, Glis2, Gls2, Glud1, Glul, Glyr1, Gmeb1, Gna13, Gna15, Gnat1, Gnb1l, Gnl3, Golga5, Got1, Got1l1, Gp6, Gp9, Gpat2, Gpha2, Gpkow, Gpr157, Gpr55, Gprin2, Gpsm1, Gpt2,
Grina, Gsdmd, Gspt1, Gtf2e1, Gtpbp2, Gtpbp4, Gtse1, Gucy2d, Haao, Hacd2, Hadhb, Harbi1, Hdlbp, Heatr9, Hdc, Hecw2, Helz2, Hepacam2, Herc6, Herpud1, Hgfac, Hhatl, Hhipl1, Hip1r, Hira,
Hk1, Hk2, Hlcs, Hmcn2, Hmg20b, Hmga1, Hmgb2, Hmgcr, Hnrnpf, Hoatz, Hpgds, Hps1, Hrh1, Hs3st6, Hsdl1, Hspa8, Hspa9, Hspb1, Hspb8, Hspbap1, Hspd1, Hspe1, Hsph1, Htr3b, Hyal3,
Iars1, IFI27L2, Ifi35, Ifih1, Ifit2, Ifitm10, Ifnb1, Ifrd1, Igdcc4, Igf2bp1, Ikbke, Il17ra, Il19, Il2rb, Il4ra, Ilf3, Impdh1, Ino80e, Inpp5d, Ip6k1, Ipo5, Ipo7, Iqcg, Iqgap2, Irf1,
Irf7, Irf9, Isg15, Isg20, Itga2b, Itga3, Itga7, Itgad, Itgb2, Itgb7, Itih3, Itpka, Jcad, Jun, Junb, Jup, Kank1, Katna1, Kbtbd8, Kcnh2, Kcnj15, Kcnj4, Kcnmb2, Kcnq1, Kctd10,
Kdelr3, Kdm3a, Kdm5a, Rbp2, Khsrp, KIAA0586, Kif18b, Kif1a, Kif23, Kif26a, Kif2c, Klhdc1, Klhl22, Klhl24, Klhl29, Klhl38, Klhl6, Klk14, Klrb1, Klrg2, Kplce, Krt15, Krt16, Krt5, Krt7, Ksr2,
Ldb3, Ldhb, Ldhd, Ldlrap1, Lgals3bp, Lgmn, Lhfpl2, Lig1, Lingo1, Llgl2, Lman2l, Lonp1, Lonrf3, Lpcat2, Lpcat3, Lpin3, Lratd2, Lrrn4, Lrrc15, Lrrc51, Lrrc74b, Lsg1, Ly6d, Ly6g6d, Lypd1,
Lyrm7, Maco1, Mafk, Magix, Magt1, Man1a, Map1a, Map3k14, Map3k15, Map3k9, Map4, Map4k4, Mapk13, Mapk15, Mapkapk3, Mapkapk5, Mapkbp1, Mapre3, Mars1, Mcfd2, Mcm3ap, Mcm6, Mcm7, Mdm2, Meak7,
Mettl21a, Mettl3, Mfge8, Mfsd1, Mfsd11, Mfsd12, Mitd1, Mlkl, Mmel1, Mmp15, Mmrn2, Mon2, Morc3, Mov10, Mpp7, Mreg, Ms4a10, Ms4a2, Msh3, Msh6, Mtfr1, Mthfd2, Mtif3, Mtr, Mx1,
Mxd1, Mxd3, Mxra7, Myb, Mybbp1a, Mybl1, Mycl, Myh7b, Myo15b, Myo16, Myo1e, Nmi, Myo7a, N4bp1, Naa25, Nabp1, Naga, Nampt, Nat9, Nckap5l, Ncoa1, Ncs1, Ndc1, Ndc80, Ndrg1, Ndrg4,
Ndufb2, Nectin3, Nectin4, Nek4, Nell2, Nemp1, Neu3, Neurl1a, Neurl4, Nfam1, Nfatc1, Nfic, Nfkb2, Nfkbib, Nfkbie, Nfkbiz, Nfu1, Nfyb, Nhej1, Nherf4, Nhsl3, Niban1, Niban2, Nid2, Nip7,
Nipal4, Nit2, Nlrc5, Nmb, Nmd3, Nmrk1, Noc3l, Myc, Nol4l, Nol6, Nol8, Nol9, Nolc1, Nop14, Nop58, Nphp4, Npm1, Npm3, Npr1, Nptx1, Nr1d1, Tec, Sf1, Nt5dc3, Ntn3,
Nub1, Nucleolin, Nup153, Nup188, Nup210, Nup42, Nup62, Nup93, Nup98, Nupr1, Nyx, Oaf, Oas3, Odad4, Odc1, Odf2, Ogfr, Orc1, Oser1, Osmr, Otof, Otop2, Otub2, P2rx7, P2ry2,
P4ha1, P4ha2, Pabir2, Pacs1, Padi2, Pah, Pak2, Pak6, Pald1, Papln, Parp10, Parp11, Parp12, Parp14, Parp9, Pax2, Pbdc1, Pbxip1, pc, Pcf11, Pcgf3, Pcgf6, Pdcd1, Pde6g, Pdlim1,
Pdzd2, Pdzd7, Pgcka1, Pigf, Phaf1, Pheta1, Phf3, Phkg1, Phlda3, Phospho1, Pi4k2b, Pierce1, Pif1, Pithd1, Pkd2l1, Pkdcc, Pknox1, Pla2g2e, Plb1, Plbd2, Plch2, Plcxd2, Pld1, Plekha3, Plekha4,
Plekha6, Plekhg6, Plekhh2, Plekhm1, Plekhm2, Plk2, Pllp, Plscr2, Plvap, Plxnc1, Pmel, Pmm1, Pnck, Pnp, Pnpla7, Poglut1, Pole2, Polr2a, Polr2g, POM121C, Popdc2, Ppa1, Ppif, Ppm1a, Ppm1d,
Ppm1k, Ppp1r12b, Ppp1r13l, Ppp1r15a, Ppp2r2c, Ppp5c, Pprc1, Prc1, Prcp, Prdm4, Prex1, Prkcd, Prkn, Prmt7, Prpf40b, Prps1, Prr15l, Prr18, Prr5, Prr5l, Prrg4, Prss22, Prss53, Prss56, Psapl1,
Psd, Psd2, Psmb8, Psmb9, Psme1, Psme2, Psph, Psrc1, Pstpip1, Ptcra, Ptgds, Ptges, Pgf, Ptk7, Ptp4a1, Ptp4a3, Ptpdc1, Ptpn2, Ptpn23, Ptpn3, Ptpn7, Ptprd, Ptprn, Pxdn, Pxk,
Pxn, Pygm, Pyroxd2, Qpctl, Qsox1, Qtrt1, R3hcc1l, Rab11fip3, Rab11fip5, Rab15, Rab23, Rab27a, Rab37, Rab43, Rabgef1, Rad50, Radil, Rai2, Ralbp1, Ramp3, Rangap1, Rap1gap2, Rasa4, Rasgef1a, Rasl11b,
Rbl2, Rbm15, Rbm19, Rbm43, Rbpjl, Rbpms2, Rchy1, Rdh13, Relb, Relt, Rep15, Repin1, Ret, Rev1, Rflnb, Rgs12, Rhbdd1, Rhbdf2, Rhbdl2, Rhbdl3, Rhpn1, Ric3, Rigi, Rlf, Rnd1,
Zfp36, Rnf2, Rnf4, Rnmt, Robo3, Rogdi, Rorc, Rpe, Rpia, Rps27a, Rps27l, Rrm2, Rrn3, Rrp12, Rrp9, Rsad2, Rtkn, S100a16, Sack1a, Sack1d, Sack1f, Samd4b, Samd9l, Samtor, Sars1,
Scg2, Scgb1c1, Scly, Scmh1, Scyl2, Sdad1, Sdf2l1, Sec24a, Sel1l, Selenow, Sema4d, Sema6a, Sepsecs, Septin1, Septin5, Serpine2, Sesn2, Setd2, Setdb2, Sez6, Sf3b1, Sfi1, Sgca, Sh2b3, Sh2d3c,
Sh3bp1, Shisa2, Shisa5, Shisal2b, Shmt2, Shpk, Siah2, Sidt2, Siglec1, Sik1, Sipa1l2, Sirt1, Six4, Ska3, Slamf1, Slc12a4, Slc15a4, Slc16a1, Slc16a5, Slc16a8, Slc19a2, Slc20a1, Slc22a17, Slc23a2, Slc25a17,
Slc25a22, Slc25a28, Slc25a29, Slc25a40, Slc29a3, Slc29a4, Slc2a1, Slc2a4, Slc2a6, Slc30a1, Slc31a1, Slc34a1, Slc34a2, Slc35e4, Slc37a2, Slc38a1, Slc38a3, Slc39a14, Slc39a4, Slc3a2, Slc41a1, Slc43a3, Slc49a3, Slc49a4, Slc67a1,
Slc6a13, Slc7a14, Slc7a1, Slc7a5, Slc9a1, Slc9a5, Slco2b1, Slco4a1, Slit3, Slmap, Smim1, Smoc2, Snai1, Snai2, Sncg, Snx16, Soat2, Socs1, Sorbs1, Sorl1, Sox5, Sp100, Spag5, Sparcl1, Spdl1,
Spint2, Spire1, Spock1, Spon2, Spty2d1, Spz1, Sqstm1, Srcin1, Srgap3, Srl, Srm, Srms, Ssc5d, Sspn, Ssx2ip, St6galnac3, Stab1, Stac2, Stard10, Stard5, Stat1, Stat2, Stip1, Stk17b, Stk25,
Stk38l, Stk4, Stk40, Stra8, Stx11, Stx3, Stxbp1, Sun2, Supt5, Susd6, Svil, Svop, Syap1, Sycp2l, Synm, Synpo2, Sytl1, Sytl3, Syvn1, Tacc3, Taf4b, Taf5, Taf7, Tagln2, Tamalin,
Tango2, Tapbp, Tbc1d10a, Tbc1d16, Tbc1d2, Tbc1d24, Tbc1d8, Tbcel, Tbpl1, Tcea1, Tcf7, Tchp, Tcirg1, Tcp11l2, Tcp11, Tdrd7, Tead3, Tedc1, Tef, Tent5a, Tent5c, Tex2, Tfrc, Tgm2, Thap4,
Thnsl2, Thy1, Ticrr, Tie1, Tipin, Tjap1, Tjp3, Tlk2, Tlr3, Tm6sf1, Tmbim1, Tmc5, Tmc7, Tmem106a, Tmem116, Tmem131, Tmem131l, Tmem132a, Tmem132c, Tmem140, Tmem144, Tmem151a, Tmem178b, Tmem184a, Tmem184b,
Tmem198, Tmem243, Tmem278, Tmem38b, Tmem39a, Tmem40, Tmem63b, Tmem72, Tmod1, Tmprss2, Tnfrsf10b, Tnfrsf18, Tnfrsf1a, Tnfsf10, Tnks2, Tnpo2, Top1mt, Top3b, Tor1aip2, Tor3a, Tpp1, Tra2b, Traf2, Trafd1, Trak1,
Trex1, Trib3, Trim17, Trim21, Trim26, Trim29, Trim56, Trim6, Trim63, Trmt1, Trmt10c, Trmt13, Trp53, Trp53i11, Trpm1, Trpm2, Trpm5, Trpv1, Trpv3, Tsku, Tspan10, Tspan2, Tspo, Tssk3, Ttc38,
Ttll10, Ttll9, Tubb2a, Tuft1, Twsg1, Txnl1, Uba7, Ubap2, Ube2f, Ube2l6, Ube2t, Ubtd1, Uchl5, Ucp3, Ufd1, Ulk1, Umps, Unc13d, Upp1, Urb1, Usp1, Usp13, Usp18, Usp25, Usp36,
Usp39, Utp11, Utp18, Utp4, Vamp3, Vat1l, Vav2, Vegfa, Vill, Vopp1, Vwce, Vwf, Wdr12, Wdr43, Wdr72, Wdtc1, Wfdc1, Wfikkn2, Whamm, Wipf3, Wnk2, Wnt10a, Wnt4, Wnt6, Wnt7b,
Wnt9a, Wrap53, Wsb1, Xaf1, Xbp1, Yars1, Ybx2, Ybx3, Ypel2, Zbtb10, Zbtb11, Zbtb21, Zbtb35, Zbtb45, Zc3h12a, Zc3h18, Zc3hav1, Zcchc2, Zfand2a, Zfp263, Zfp36l2, Zfp385a, Zfp410, Zfp593, Zfp622,
Zfpm1, Zfyve1, Zfyve27, Zmiz1, Zmiz2, Zmynd15, ZNF707, Znfx1, Znrf1, Znrf3, Zscan25, Zswim4, Zswim8

Down-regulated or lower (483):
Aagab Abca7 Abcc4 Abhd8 Acaa2 Acadm Actg1 Actr3 Adgrl1 Agpat1 Agpat5 Ahcyl1 Ajuba Alcam Aldoa Amotl1 Amotl2 Angel2 Ankrd40 Ankrd46 Anp32a Anxa2 Anxa5 Ap1s1 Arfgap2
Arhgap18 Arhgef17 Arhgef25 Arhgef7 Arpc1b Arpc4 Asah1 Asb6 Ash2l Asxl1 Ate1 Atl1 Atp11a Atp5f1a Atp5f1c Atp5f1e Atp5mc3 Atrnl1 Babam1 Bad Bag6 Bbip1 Bckdk Bltp2 Borcs8
Bpgm Brpf3 C2cd5 Calcoco1 Calm1 Calm3 Capn2 Casp3 Casp9 Cav1 Cavin2 Cbx4 Cbx8 Ccdc43 Ccdc9b Ccnd2 Ccnd3 Ccndbp1 Cdk4 Cdk5rap3 Cdon Cds2 Cenpb Cers4 Cers6
Chchd1 Chd6 Cherp Clic1 Cnn2 Cnn3 Cog1 Cog6 Col1a1 Col4a1 Col4a2 Col4a5 Commd5 Copa Copb2 Copg1 Cops6 Cpsf3 Cpt1a Creb3 Cryab Cs Ctsl Cul4a Cuta
Cyfip1 Cyp39a1 Dag1 Dars2 Dctn5 Ddb1 Ddx46 Dennd1a Dhx16 Dixdc1 Dlc1 Dnajc24 Dnajc7 Dnlz Dpp3 Dpp9 Dstn Dusp14 Dusp3 Dync1i2 Dynll2 E2f6 Ebp Ecd Eef1akmt1
Ehmt2 Eif1ax Eif4b Elmo2 Emc4 Eml3 Enah Eno3 Erlin2 Erp29 Esd Exoc3 Ext1 Ezr Fabp5 Fam107b Fam149a Fam168a Fbxo25 Fermt2 Flna Flot1 Flrt3 Fn1 Fnta
Fuz Fzd2 G6pdx Gab1 Galc Gale Galk2 Gba2 Glo1 Glrx Gnaq Gnb1 Gon4l Gorasp2 Gpam Gpx1 Greb1 Grk6 Gtf2e2 Gtf3c6 Gsr Gys1 H1f0 H2az2 H6pd
Habp4 Hacd1 Hacd3 Hacl2 Haus8 Hcfc1 Hdac7 Hdgf Herc3 Hexb Hexim1 Hoxd4 Hspb2 Htra2 Hypk Iars2 Ica1 Igf2bp1 Ikbkb Ilk Inpp5e Inpp5k Inppl1 Ints3 Iqce
Iqsec1 Irs1 Isy1 Itgb8 Itpa Jam2 Kat14 Keap1 Kiz Klc1 Klhdc7a Klhl2 L3mbtl3 Lamc1 Lasp1 Ldha Limch1 Lmna Lrp10 Lsm14b Magi3 Map1s Map2k7 Map3k4 Map4k2
Map4k3 Map4k5 Mapk14 Mapk8ip1 Marchf9 Mast3 Mbd3 Mcam Mccc1 Mdh1 Mea1 Meis2 Mesd Mgst1 Mindy1 Mink1 Mip Mkrn2 Mpdz Mrpl18 Mrpl34 Mrpl42 Mrps14 Mrps5 Mtarc2
Mtch1 Mtx1 Mxd4 Mxi1 Myadm Myo1c Nagk Ncald Ncaph2 Nckipsd Ndrg3 Ndst1 Ndufb9 Ndufs2 Ndufs3 Nek6 Nelfb Nfe2l2 Nfs1 Nherf2 Nhlrc2 Nicn1 Nnt Npr3 Nr2f1
Nsf Nt5c Ntaq1 Nuak1 Numa1 Nvl Osbpl9 Ost4 Ostn Pacs2 Parva Pbx2 Pcna Pdcd4 Pdha1 Pdrg1 Pea15a Peds1 Pfkfb3 Pgk1 Pgp Pgpep1 Phactr4 Phf12 Phf14 Phka2
Phospho2 Pias3 Pigt Pik3r3 Pip4p2 Plcg1 Pogk Pole3 Pomp Pon2 Ppig Ppil1 Ppp1ca Ppp1r9b Ppt2 Prdx2 Prdx5 Prelid1 Prepl Prkag1 Prkar2b Prpf4b Prpf6 Prr13 Prrc2a
Psma1 Psma6 Psmb5 Psmb7 Psmc3 Psmd5 Ptk2 Pura Pmp22 Pygb Qars1 Qng1 Rab1b Rab32 Rab34 Rab36 Rab5if Rab6b Rab8a Raly Rap1gds1 Rapgef1 Rarg Rasgrp3 Rbbp4
Rbm3 Rbms2 Rbms3 Rhot2 Rida Rin3 Rnf170 Rnf24 Rnf5 Rock2 Rpa3 Rpap1 Rtcb Rtf2 Ryk S100a11 Samd5 Samhd1 Scand1 Sccpdh Scrn1 Sdf2 Septin11 Septin8 Septin9
Serf2 Setdb1 Sfr1 Sgsh Sh3bp5l Sirpa Skic2 Rfc1 Slc25a10 Slc25a11 Slc25a4 Slc35b4 Slc45a2 Slc48a1 Slc8b1 Slc9d1 Smarca2 Smarcd3 Smo Snap47 Snapc2 Snapin Snrnp200 Snx12 Snx17
Snx32 Sort1 Spart Spsb3 Sptan1 Add1 Srp68 Srprb Ssbp3 Ssrp1 Stard7 Stk39 Strip1 Stt3b Sumo2 Sumo3 Swi5 Syde1 Syngap1 Tacr1 Tanc1 Taok2 Tbc1d13 Tbc1d4 Tcta
Tex264 Thap11 Thbs1 Timp3 Tln1 Tmem126b Tmem19 Tmem234 Tmem9 Tmx2 Tpi1 Tpm1 Tpm4 Tram1 Trappc1 Trappc5 Trim35 Trim44 Trpc4ap Tsc22d1 Tspan31 Tspyl2 Ttc21b Ttll12 Tuba1a
Tuba1b Tubb4a Tubg1 Tulp3 Ulk2 Uqcc1 Uqcc2 Urm1 Usp21 Vapb Vdac2 Vdac3 Vim Vma12 Vps16 Vps39 Vps52 Washc1 Washc5 Wdr1 Wdr13 Wdr24 Wdr6 Wdsub1 Ywhaq
Zc3h11a Zer1 Zfp512b Zgpat Zhx1 Zmynd8 Zwint

Study: GSE210377
